Organism: Homo sapiens
Source: Enrichr library RummaGEO DrugPerturbations 2025
Set type: genes differentially expressed after treatment with a drug or compound
Resource: https://rummageo.com/

Up-regulated or higher (553):
A2M, ABAT, ACTR8, ADARB1, ADCY2, ADCY8, AFDN, AFF3, AFG3L2, AGXT, AHNAK, AKR1B15, AKT3, ALDOC, ANAPC1, ANGPTL2, ANKFN1, ANKFY1, ANKRD27, ANKRD36C, AOAH, AP1AR, AP3S2, APLP2, APOBEC3B,
ARFGEF1, ARHGAP10, ARHGAP26, ARHGAP44, ARL2BP, ARMC8, ARRDC4, ARSD, ASH1L, ATP10A, ATP2A2, ATP6V0A2, ATRN, AURKA, B3GALNT2, B3GNT2, BAZ2B, BCL2, BCL2L13, BHLHE40, BICD2, BIRC6, BOD1L1, BPNT2, BRI3BP,
BTAF1, C16orf96, C6orf89, C8orf33, CALR, CAMK1D, CAMSAP1, CCDC144A, CCDC146, CCDC158, CCNB1, CCPG1, CD101, CD163L1, CD209, CD68, CDC42EP3, CDK12, CDK5RAP2, CDK6, CEACAM19, CELF2, CENPN, CERS2, CERS6,
CFLAR, CFP, CGAS, CHAMP1, CHCHD4, CHD8, CHI3L1, CHMP4C, CHURC1, CLCN3, CLCN4, CLCNKA, CLEC4E, CLINT1, CLTCL1, CNOT4, CNOT6, COL24A1, CPAP, CPQ, CPT1A, CRK, CRYBG3, CSF1R, CSNK2A2,
CSPP1, CTCF, CTSB, CTSO, CUL4A, CUL9, CUX1, CXCR4, CYB561D1, CYP1B1, CYP20A1, CYRIA, DDI2, DENND5A, DGKE, DHDDS, DHX57, DMAC2L, DNAAF9, DNAH1, DNAJA2, DNAJA4, DNAJB1, DNAJC16, DNAJC3,
DOCK10, DOCK8, DOP1B, DPP8, DUSP2, DUSP3, DYNC1H1, DYNC1LI2, EARS2, EDEM1, EFR3A, EGR1, EIF2AK4, EIF4G3, ELOF1, EMC1, EMP2, ENPP2, ENTPD4, EP300, EPB41L3, EPHX1, ERI1, ERLIN1, ERV3-1,
ETV6, EXOC2, EXOC3, FAF2, FANCD2, FARP2, FCER2, FCHSD2, FGB, FGF10, FLCN, FLNB, FNBP4, FNDC3B, FOS, FOSB, FOXP2, FRS2, FRY, FUT4, FYCO1, GAPVD1, GAS7, GBA2, GBGT1,
GCLC, GIGYF2, GIMAP8, GLIPR1L1, GNL3L, GNPNAT1, GNPTAB, GOLGA3, GOLGA6C, GOLGA8A, GON4L, GPATCH2L, GPATCH8, GTF2H3, GTF2I, H2BC12, H6PD, HCAR1, HEATR1, HEATR5A, HEATR6, HECTD1, HECTD4, HIPK1, HIPK2,
HLA-DMA, HLA-DPA1, HLA-DRA, HNRNPH1, HP1BP3, HSPA1A, HSPA1B, HSPA5, HSPA8, HYOU1, ICE1, ICOSLG, IFI35, INIP, INTS7, IQSEC1, IRF2BP2, ITPR1, JAK2, KAT6A, KATNIP, KAZN, KCNQ5, KDM2A, KDM3B,
KIDINS220, KIFBP, KIT, KLF13, KMT2C, KPNA1, KRIT1, LAPTM5, LARP4B, LGALS3BP, LHPP, LMO7, LMTK2, LONP2, LPAR4, LPXN, LRP12, LRP8, LSG1, LSM14A, LY75-CD302, LYST, MADD, MAN1A2, MAN2A2,
MAP7D3, MAPKAPK5, MARS2, MAST2, MCM3AP, MCMDC2, MCOLN2, MED13L, MED14, MED8, METTL16, METTL8, MGA, MIA3, MICAL2, MICAL3, MPV17L, MSI2, MT1F, MT1M, MTCL2, MTPAP, MUC19, MYB, MYBPH,
MYCBP2, MYH15, MYO5A, MYO9A, NAV2, NBPF14, NCAPG, NCBP3, NCF1, NCOA1, NDUFV3, NEDD9, NEU3, NFAT5, NFX1, NIBAN1, NLRP4, NOL10, NOM1, NOMO1, NOTCH2, NPR2, NQO1, NR1D2, NSD1,
NSMAF, NUFIP2, NUMB, NUP214, NUP98, OCRL, OGFOD1, OPN3, OSBP, OSGEPL1, OSGIN1, OTULIN, P2RY2, PAAF1, PAQR9, PARP4, PARP8, PCBP3, PDCD11, PDE4DIP, PDGFRA, PDPK1, PDPR, PEA15, PECAM1,
PER2, PHACTR2, PHACTR4, PHC3, PHGDH, PI4KA, PIGA, PIK3CB, PIK3R1, PITPNA, PITPNC1, PIWIL4, PKN2, PLCG2, PLD3, POLR1A, POLR3C, POM121, PON1, PPARGC1B, PPM1L, PPWD1, PRDM2, PRKAA1, PRKAR2A,
PRKCG, PRKD2, PRPF3, PRPF8, PRPSAP2, PRR14L, PRRG4, PSEN1, PTAFR, PTER, PTGES2, PTPRB, PUM1, PUS7, PXK, RAB15, RAB31, RAB3GAP1, RALGAPB, RANBP10, RASAL2, RASSF8, RBM12, RBM15, RBM25,
RBM28, REEP3, RHBDL3, RLIM, RNF111, RNF144A, RNF213, RNF216, RNF38, RNF4, RNF41, RPS4Y2, RSF1, RTL10, SAMHD1, SAP30BP, SBSN, SCAF8, SCAPER, SCIMP, SCML2, SDC2, SEC31A, SECISBP2L, SEL1L,
SEMA6B, SENP5, SERPINA1, SERPINF1, SETD2, SETDB1, SETX, SEZ6L, SFMBT2, SFTPA2, SIK2, SLC22A31, SLC23A1, SLC25A44, SLC31A2, SLC36A1, SLC37A2, SLC39A11, SLC39A14, SLC6A4, SLC7A11, SLC7A13, SLCO3A1, SMC5, SMCR8,
SMG1, SON, SPAG9, SPG11, SPOCK1, SPTLC1, SQOR, SRPK2, SRRM1, SRXN1, SSH1, STAT1, STAU2, STS, SUGP2, SUSD1, SV2B, SZT2, TAF1, TARBP1, TAS2R30, TASL, TASOR2, TBC1D14, TBC1D31,
TBC1D8, TEX2, TEX28, TFRC, TGOLN2, TIFAB, TIMM10B, TIPE2, TKTL1, TM9SF4, TMBIM6, TMEM131, TMEM131L, TMEM170A, TMEM192, TMEM233, TMEM9B, TNFAIP2, TNNC1, TNRC6A, TOMM20, TOR1AIP1, TPM2, TRAM2, TRAPPC10,
TRERF1, TRIM25, TRIM4, TRIP11, TRIP13, TRPM1, TTC17, TTC28, TTC31, TTPAL, TTR, TUBGCP5, TUT4, TXNRD1, TYW1B, TYW3, UBAP2, UBAP2L, UBE3B, UBE3C, UBN1, UBR4, UEVLD, UGGT1, UGT8,
UNC5C, URB2, USP13, USP32, UVRAG, VIPAS39, VPS13B, VPS13D, VPS53, VPS8, WDR11, WDR12, WDR20, WDR37, WRN, WTAP, XPO4, XPO5, XYLT1, YIPF5, YLPM1, ZBED4, ZBED6, ZBTB33, ZC3H10,
ZC3H7A, ZC3HAV1, ZEB2, ZFP36, ZFX, ZFY, ZHX3, ZKSCAN1, ZNF189, ZNF207, ZNF37A, ZNF438, ZNF473, ZNF516, ZNF528, ZNF577, ZNF583, ZNF614, ZNF623, ZNF701, ZNF761, ZNF778, ZNF850, ZNF91, ZNFX1,
ZNHIT6, ZSCAN29, ZZZ3

Down-regulated or lower (487):
STK17B, CDT1, HILPDA, AARS1, UQCC3, FCER1A, PIP4P1, PRRG2, NDUFS3, RPA3, CYP4V2, MCM5, STK32C, CD72, CCNA1, DERL3, RANGRF, MARS1, JRK, TPGS2, MAP3K10, LPCAT4, CBX4, ANP32B, GAPT,
HDHD5, OSGEP, CDKN2A, PSRC1, NIPSNAP1, COX8A, MYL6B, CELF1, UBE2E3, DAD1, RAB32, BIK, MRPL30, ARHGAP9, AMDHD2, AIFM1, PYCR1, ZBTB18, LSM12, ZNF579, HAL, LCT, CDCA7, NAA38, BTG1,
ALDH4A1, PPIA, CSPG4, ANO8, PTPRU, TP53I11, CES1, COMTD1, IGFBP2, DMAP1, ROGDI, ANK1, H2AC20, TMUB1, METTL9, FDFT1, TES, RAB11FIP1, PDE6D, PRDM8, MLKL, THAP2, TMEM203, KIFC1, MARCKSL1,
SLC25A29, SMARCD2, TNFSF13, FANCA, FZD1, RPL27A, DDAH2, QRFP, TGIF2, AMY1C, NDUFC1, CARD6, PNCK, PSMD4, ABHD14B, PRLR, IL3RA, TOMM34, BMF, FOCAD, MCM7, ACAP1, ZNF668, GNB2, QTGAL,
NDUFB2, ZNF865, MRPL36, GNB1L, SREBF1, KCNK17, DHCR24, JTB, PANK2, PMVK, HLA-DOB, FEN1, MZT2A, DNMT3A, SLCO4C1, NDUFV2, RELL2, RFLNB, CDPF1, R3HCC1, FBF1, GPR83, DYSF, SELPLG, TSC22D4,
MTMR11, ARRB2, TM7SF3, NDRG3, CHD3, AGTRAP, FKBP8, DAZAP1, PTGER2, UBALD2, CCNG2, NHERF1, PDHA1, TM7SF2, TMEM135, GMPPB, FUZ, DMAC1, CARHSP1, LRIG3, LZTS2, TNFAIP8, PSMG4, LGALS12, LDLR,
FAHD2A, THBS4, SOAT2, PTMA, EMILIN1, MVK, APBA3, UNG, ZFP36L1, KIRREL2, NASP, SALL4, EID2, CYTH1, RCAN1, UQCRH, MEIS1, TAC3, EPHB6, FDXR, FBXL12, LTK, SLC27A5, MUSK, SOX4,
AHSA1, RAB37, MRPL52, AGPAT1, CYP51A1, SLC25A1, HTRA2, APBB3, EZH2, EPHB4, DHFR2, C9orf78, TLE5, TRAPPC2L, IGLL1, IGF2BP1, HOXA9, DTX4, SEPSECS, TSLIG3C, ADGRB2, DNPH1, SUCLG1, LRRC20, CD2BP2,
GADD45GIP1, MPZ, CCDC107, APBB1IP, CD300LB, GCHFR, CEP170B, YBX1, FSCN1, PXMP2, SCD, LYZ, SLC4A3, MAP2K6, HLX, PCYT2, DHCR7, E2F1, ST14, FMC1-LUC7L2, NME1, ANKRD18A, SHOX2, LAPTM4B, MVD,
WDR54, WSB2, HAGHL, BCL11A, IGFBP7, OGFOD2, FAM219A, TRPM4, LRRC45, PDCD2L, FRAT1, FCSK, KREMEN2, VAMP1, FBXO46, ENTREP3, TEX101, MNDA, LAGE3, RFC4, MCM3, SLC10A1, GMCL2, SMKR1, EBPL,
ARHGAP25, SCO2, BACC1, DSN1, XTBD1, DDN, MSMO1, PEBP1, NME4, JUND, RNASE6, ITGA7, C2orf81, CD244, ARPC5L, RHBDD3, MRM1, HSPE1, CDCA4, PEX6, C20orf96, DHRS11, DXO, C11orf21, COX5B,
MEIS2, RGL2, SNAI3, FAM162A, PLA2G6, USF1, ARHGAP23, MCAT, PABPC1L, CD320, ZNF670, GTPBP3, RASSF4, TGFBR3L, PPAN-P2RY11, ZAR1L, NOL12, B3GNT3, ZNF692, TKFC, CYFIP2, RPL39L, TTC32, SIAH3, MKS1,
AKT1S1, PINK1, CTSG, VIM, WDTC1, TTC7A, LRIT3, MUC21, UHRF1, SLC2A3, MRPL37, PTDSS2, YARS1, PLCG1, MYPOP, GALR3, TMT1A, ZIC2, CFAP298, TRIB1, PDE8A, CLPP, CFDP1, APOBEC3C, CORO6,
MPO, CDKN2D, SNRPA, INSIG1, CHCHD2, KLF4, KMT5C, PDCD5, SMAD6, COX6A1, IGFBP4, HOXA10, TCF19, STX10, SPON2, FADS2, DYNC2I2, CHAC1, LONRF1, RTKN, RFC2, C2orf68, TNFSF8, HPDL, AUP1,
TCOF1, MTHFD2L, CKLF, CTDSP1, MCM4, INAFM1, MAGEF1, SCAMP5, ERP29, CDK2, PAM16, UQCRFS1, ATF4, SARAF, DALRD3, LSM7, FYCO1, C15orf61, GABARAPL2, KCNIP2, HCN3, SLC38A5, SIDT1, SELENOH, BMP10,
FKBP4, MAP3K7CL, ZNF337, ST3GAL6, AKR1A1, PACSIN3, INAVA, CD300A, PSTPIP1, MRPS24, TAGAP, UTF1, C1orf35, MCRIP1, CDK4, CHAF1B, MRPL9, APOL2, RBCK1, CENPM, FAM111B, NTMT1, KHDC4, MRPS5, PSMB9,
NLRC3, WEE1, HEBP2, CGREF1, NCBP2AS2, PHB1, ELMO3, IKBKE, C15orf62, MSL3, COL27A1, DYNLT2B, SIM1, SHMT2, ZBED3, MRPL11, MRPL16, LILRA2, IP6K2, MVB12A, PKN3, EGFL7, HNRNPD, MRPL57, RIDA,
LTA4H, NREP, COL9A3, TXN2, TMEM143, NCOA3, LMBR1, CCDC34, PSPH, LIMD1, ANKRD22, SEC14L2, ARHGAP27, RTN4, TYSND1, RAD51, FOXE3, PLAC8, ALKBH2, FAM110A, ID3, BBC3, TMT1B, ACAA2, ATP5IF1,
H2AJ, CD70, TXNDC17, PCDHGA2, TREML2, RAI1, SSRP1, NLRC4, CYBB, AP1S1, ECSIT, FIZ1, IRF1, SET, IL1RN, PAQR4, NME2, MMAB, GOT2, SEPTIN1, H2AB2, BLVRA, OAF, USF2, GYPC,
CCDC124, C1QBP, OCIAD2, MOCS2, LITAF, RAB34, DYNLT2, FANCG, STX18, KCNE5, FAM81A, SRSF9

Gene list: GSE103068 5 V 8 VOLASERTIB HUMAN
Study: GSE103068
